MCF7_GSK-LSD1 2HCl_1µM_24h
Homo sapiens, Harmonizome dataset Sci-Plex Drug Perturbation Signatures

GSK-LSD1 2HCl 1µM perturbation in MCF7 cell line at 24h timepoint (Sci-Plex)

Set type: drug perturbation
Association: gene-drug perturbation associations by differential expression of gene following drug perturbation
Measurement: gene expression by RNA-seq

Increased expression (500):
TTC28, OVOL2, NCOA3, THSD4, CTSD, BCAS3, BRIP1, FUT8, ZMYND8, TFF1, MYOF, PKM, MSI2, RAD51C, NRIP1, ZRANB3, ST3GAL3, PTPRG, MALRD1, GAPDH, PPM1E, CSDE1, RPL15, LDLRAD4, VMP1,
PABPC1, RACK1, BCAS4, UBE2H, RABGAP1L, NHERF1, HIP1, ATP8B1, MED13, SGMS1, DIAPH2, EXOC4, R3HDM1, NBEA, PHACTR4, GREB1, AOPEP, PREX1, ZNF217, MPHOSPH9, POGZ, COL5A1, CPA6, NUCKS1, LDLR,
GNB1, RPL32, ITGB5, ERC1, ENO1, LARGE1, MDM2, IMMP2L, FLNA, RNF115, MUC1, TUBB, RPS2, RHPN2, RPL37, AGPAT5, DCDC2, STC2, ZBTB20, DGKH, LRMDA, DIP2C, GOLGB1, SLC38A1, ELP2,
SRPK2, SERPINA3, PTPRE, PFN1, UIMC1, RPS5, XBP1, MAML3, TOB1, DENND4A, ELAPOR1, ABCC5, NEO1, EEF2, FAM174B, P4HB, CHD4, TENM3, GRAMD1A, PARD3B, RPLP1, GPC6, RNFT2, CERS4, PHF14,
AUTS2, ARSG, LGALS3BP, DCAF7, NRG3, HSPB1, SMYD3, FANCC, CTNND2, WWOX, RERE, TEX14, DSTN, USP32, TMEM165, RABEP1, HOMER2, AMZ1, AHNAK2, GBE1, PPM1D, RPS6KA5, MAST4, ECE1, MECP2,
CHCHD3, TBL1XR1, ZEB1, WWTR1, MAP3K3, ATP11B, PPP1R13B, B4GALT1, USP8, PDPR, CDK5RAP2, OTUD7B, PCSK6, PXDN, PCNX4, ZFP64, DENND5B, LGALS3, TTL, DNPEP, CDPF1, RPL37A, TANGO6, ANXA6, CLASP2,
RPS17, RPS16, POLK, MDGA2, ATM, SMIM14, RRM2B, JAK2, CCDC170, SACS, AKAP13, CDV3, BSG, PCM1, ELOVL5, PTK2, RPL7, HIF1A, PPP2R5C, TSC22D1, HSH2D, RPS3, AGPAT3, TASP1, ATRAID,
DHX40, MDK, EIF4B, CMC2, MEF2A, CELF1, RBL2, RPL7L1, ITGB4, COA1, CYB5B, CDC27, RPS15, PTPRF, STARD10, WDFY3, FBXL17, PRKCSH, DDX17, RPL7A, PCNX1, ADI1, NCOA4, GTF2I, CEP112,
FAM193A, HNRNPA2B1, EPHA6, ARL15, STOM, PDIA3, IGFBP4, GNAS, PFKL, GLI3, GPRC5A, ERC2, RALGAPA1, PGM2L1, CEP170, ZNF346, YWHAZ, ATP5F1E, G2E3, ACTN1, TRIM37, TCF12, FAM13B, SCAF11, SLC25A25,
NOL10, ANXA2, CRIM1, TMX4, KIF1B, ZNF148, RPS21, INVS, ZNF644, CMSS1, DDHD1, APMAP, SLC44A1, HRNR, NAP1L1, TLE5, NXNL2, NINL, CUTA, DNMBP, PIK3R4, USP42, CMBL, SSH1, SPPL2A,
FARP1, EYA2, PGR, TMEM44, ACBD6, USP36, UBA52, FAM20B, ZNF33A, MAZ, LMAN2, PKIB, CALR, REST, ESYT1, ZKSCAN1, TRAM2, FRS2, ATP6V1G1, LCOR, LRCH3, PRR11, DNM1L, SPNS1, ADARB1,
PSMA1, PRPF40A, DCBLD2, PPIB, MLEC, TTBK2, CDK19, NT5C3A, PPDPF, DCAF11, TNPO1, SLC7A6, DPP7, RPS19, MUSK, DAND5, CTNNA1, ACSS3, BTBD9, CMIP, MRTFB, HERC2, KIAA0319L, SYNE2, CHD6,
XRRA1, FAM168B, RPL19, NHS, KTN1, SLC20A2, TMEM120B, DPH6, PARP4, RSL1D1, ZDHHC17, RGS12, KDM5B, FAM120A, HECTD1, AIG1, HLTF, LITAF, CLSTN2, PCMT1, PKN2, TFF3, VKORC1, FYB2, CAMK2G,
PAICS, EPS8, ZSWIM5, ANAPC11, ZNF280D, MTSS1, FXR1, PIGT, CD58, PLEC, KDM4B, RAB10, ADNP, CACNA1D, CASZ1, CDC42BPB, COX6C, BRF1, PPP1R9A, PDS5A, RASGRP1, SAP30BP, RAD23B, TUBA1C, UTRN,
GPRC5C, DHCR24, SCUBE2, PTPRK, LPCAT3, MT2A, CHD1, PODXL, PRKCH, XKR6, SHROOM2, LURAP1L, ST3GAL2, PDIA6, FTH1, OSBPL10, TMEM131, NPNT, GRID1, UTP14C, PLOD2, SORCS1, GSE1, SF3B1, GNB5,
PSMA4, PRAG1, STAT3, DIDO1, NGLY1, COL18A1, MAGI3, TUFT1, KYAT1, CCNY, GLG1, SNED1, COBLL1, RHOD, IKBIP, ABHD2, PIBF1, VEZF1, PTGFRN, RHOU, NAA16, ZCCHC7, HNRNPUL1, WASHC5, EMSY,
TBK1, LAGE3, FBXW8, FOXN2, MXD4, GPATCH2L, ZNF609, GKAP1, CERT1, AGAP3, CHST12, DSG2, IVD, NDUFB9, LARP1, STIM2, TULP4, OSBPL9, CAMSAP1, PLIN3, RHOC, FAM222B, FRK, TAF3, SLMAP,
RPL13A, ZNF618, MMAB, XPR1, CCDC91, SDF4, SPECC1, SLC35D1, TMEM135, MTRFR, N4BP3, DNAJB12, UBL4A, TACC1, CD59, SNTB2, PHYKPL, CAP1, UGDH, TANC1, POFUT4, WASF1, CDC42SE2, PDZD2, RPL30,
QRICH1, ACTG1, EIF4G3, CNOT1, GCC2, CTSB, HIPK1, MTCL2, NT5DC1, FERMT2, SCAF8, HDGF, PIAS1, CMTM8, JPT1, YBEY, A4GALT, CPT1A, FCHSD2, SPIDR, IL27RA, CIZ1, SH3D19, IP6K2, EIF2S3,
PPIP5K2, MZT2A, PROC, STMN1, TTC1, COL12A1, KAT6B, DEGS1, SLC16A6, SPTBN1, SMG6, LDOC1, CAMKK2, GALNT6, S100A13, MBTD1, SIL1, SFSWAP, AXIN1, RPSA, SCARB1, ITSN1, MUC16, ARHGEF3, TPK1

Decreased expression (500):
SYTL2, KRT8, IGF1R, NRCAM, ERBB4, CUX1, GATA3, KRT18, JARID2, NT5C2, SEMA3C, AGR2, EVL, PBX3, PARD6B, RAD51B, TANC2, PACS1, PMEPA1, ATXN1, APPBP2, GFRA1, SULF2, PPP2R5E, PCDH7,
EMP2, ESR1, SDK1, SIPA1L1, DTNA, HMCN1, KMT2C, PSMD6, SPTSSB, NRP1, TBC1D9, TMEM150C, CALCR, PARD3, AREG, ZNRF1, RNF213, DNAJC1, CELSR2, PAPSS2, PRKCE, SRGAP1, EPHA4, APBB2, MACF1,
MROH1, ELOF1, TMEM64, REEP5, PLXDC2, ADCY1, KPNB1, MARK3, LONRF2, ATRNL1, JUP, GRB2, PITPNC1, AK1, LLGL2, TMTC2, MLPH, GAN, FAU, TUBD1, ZFR, TRAPPC9, ALCAM, MBD5, TUBA1B,
PDXK, CCDC47, LYPD6B, DSPP, BRCA2, GNA14, ZNF804B, CENPP, FOXO3, SRRM2, GOLGA4, TPR, CCSER1, RUNX1, NRDC, EPN2, FMN1, LRIG1, ASCC3, TOM1L2, BICDL1, SUCLG2, KDM2A, RSF1, NR2F2,
DOP1B, TCF25, DOCK1, KDM2B, CAMK1D, NCAPG2, ADIPOR2, MGAT4A, GLCCI1, DENND1A, FZR1, TUG1, SCD, ACACA, DSCAM, RPL23A, ATP9A, UGCG, NFAT5, CHD7, ZFAND6, KCTD3, THBS1, UACA, VASP,
ZMYM2, FRMD5, CA12, RTN4, SAPCD2, CARMIL1, TMEM164, RPL6, TUBB4B, KRT19, ITPRID2, TRIO, SF3B2, SLC24A3, NFATC2IP, ATAD2, MAPK9, BAZ2A, MYO5C, CSTPP1, EEIG1, GALNT10, TRPS1, TOP6BL, RINT1,
ITGAV, MAP7, SMC4, GFPT1, OSBPL8, NSMCE2, NUP153, COP1, EIF2AK2, MACROD1, UBA6, MASTL, C6orf141, ATP6V1H, RANBP9, WWP1, MIDN, SIK3, SLC9A1, UBTF, SMURF1, TRIQK, EEA1, CANX, TIAM2,
NSD1, BARD1, ISG20L2, GABPB2, PLK2, NHSL1, BCAS1, ARHGAP35, JMJD1C, FGF13, SHANK2, TOPBP1, FAM120B, RC3H2, UBR3, NEMF, UBR5, SCRN1, NCKAP5, VPS13B, ATP2A3, DHDDS, USP7, TMF1, CCT7,
ITSN2, PIP4K2A, SYT1, ADAT1, TATDN1, STC1, CDC14A, USP48, DCAF10, TPT1, MPP7, ZBTB7A, FANCA, CHD8, DCAF6, ANKRD11, RPRD2, IPO7, INPP4B, MLLT3, NEDD9, ILRUN, IDI1, SLC7A2, MYO1B,
TNPO2, CLTC, SYNJ1, OS9, DST, SGCG, NAA35, TMCC1, DPEP2, SKIC3, GLO1, USP22, KMT2E, RPL4, EIF5, DCTN4, KDM3B, CACNG4, TYW1, SPICE1, EEF1D, ANAPC1, RAB5A, HMGB1, TIAM1,
BRI3BP, SIDT1, EML5, RMND1, DLG5, CRYBG1, TRAF3, NUP205, INTS2, TTC17, GATAD2A, RBM39, SUSD6, ATP11C, RBM14-RBM4, SND1, SLF2, ZNF710, STARD13, GALK2, ZDHHC12, YWHAB, ADAMTS19, MCM4, GPBP1L1,
CLASP1, TMEM63A, RNASE3, PPP3CA, PPP1R15B, ERCC6L2, POLA1, ANO6, PRDX1, MYO10, MCC, RPRD1A, FARSA, TMEM87B, NUMB, SLC9A2, COL4A5, KCND3, DHX15, HNRNPF, TMEM178B, CAV1, RBPJ, ZMYND11, SLC22A23,
PBX1, MARK4, SQLE, SCAMP2, HDAC2, SAMD8, PTPRJ, CKAP5, PGRMC2, TASOR2, RPS18, KPNA4, CACNA1C, FBXO11, EPB41L5, UBE2B, TACSTD2, PSMC2, RANGAP1, PHLPP1, SCAPER, ST8SIA4, TYK2, DYNC1LI2, ANKLE2,
ASCC1, SUZ12, POU2F1, NUP98, CAPN1, ANKRD50, FAM217B, PLXND1, STK38, PRKD2, SYAP1, SNX8, RBM4, KIAA1671, RYBP, ISG15, GDI2, SPG21, KPNA1, NPDC1, BIRC6, SYDE2, STRN3, RC3H1, HIVEP3,
NDUFA10, CLIP1, CDYL, RIGI, BTRC, GTF3C1, FN1, RTN4RL1, SLC35E1, LGALS12, DPYD, PAFAH1B1, CNIH4, OGDH, FANCI, AKAP8L, TMOD3, RNF130, C1orf21, ZIC1, UBC, MPP2, MAP4K5, ZBTB4, PRRC2C,
AMFR, STRBP, FBXW7, COPE, DLGAP4, NTN1, FANCM, UBA2, ANKRD17, ABHD12, GTF3C2, BCL2, APOD, ABHD18, DPY19L4, ADCY9, REPS1, RARS2, IRS1, SMARCA4, KPNA2, E2F3, EIF4G1, ZC3H7B, PLEKHA5,
CDK17, MAP3K20, PEAK1, THRB, AP1M2, CYFIP1, HSP90AA1, HECTD4, FNDC3B, ARHGAP24, DOCK6, BAG6, SCLT1, ANP32B, NIPAL2, ENAH, FKBP3, SLC4A10, RCOR1, MREG, POLA2, PFKP, USP24, RARG, C2CD3,
ARHGAP12, SPIRE1, SON, TUT7, OXR1, PHTF1, ATP1B1, NLN, TMED4, VSIG10, NPLOC4, FRYL, SKA2, ZNF277, CD63, SMAD2, QSER1, FAM193B, MYO6, UBR2, ZWILCH, SACK1B, CHD9, NBPF1, ZNF75D,
AFDN, VDAC1, GON4L, EPHA7, NFIB, ECPAS, LRRC75A, ATP6AP1, CYP1B1, PRKAR2A, ALKBH5, PRSS23, FXYD3, EZH2, DHX57, SYCP2, PAWR, PRXL2A, TPST1, GNA11, GPSM2, SHARPIN, ACTR3B, RPS14, ESF1,
SP2, CLIC4, RNF24, FIRRM, TOGARAM1, ATXN7, TONSL, DNAJC11, EXD3, PTOV1, MAP3K1, ZDHHC7, ZFYVE16, RFWD3, SPATA13, COMMD4, UBE2K, CLDN4, TGFB1, ALG5, GULP1, HNRNPU, MAPK6, LRP10, ZNF394
